Set: Doxorubicin (hydrochloride)_NCI-H2347
Species: Homo sapiens
Database: Harmonizome dataset Tahoe Therapeutics Tahoe 100M Perturbation Atlas
Description: Doxorubicin (hydrochloride) perturbation in NCI-H2347 cell line (Tahoe Therapeutics)
Set type: drug perturbation
Association: gene-drug perturbation associations by differential expression of gene following drug perturbation
Measurement: gene expression by RNA-seq

Increased expression (100):
EEF2, HSP90AB1, FN1, PCBP2, CCNL1, MYH9, VEGFA, ADAM9, APLP2, NDRG1, POTEF, TPM3, MSN, HNRNPA1, PPP1R15A, CALR, ARRDC3, EIF4G2, RPSA, YTHDC1, HNRNPDL, PDIA6, HDGF, PLAU, PKM,
EEF1A1, SUPT5H, P4HB, NUP58, RNF145, DNAJC5, EIF4G1, UBA6, PABPC1, CANX, MYO6, IRF6, TNIP1, FXR1, MIER1, EEF1G, HNRNPM, NPM1, PLEC, SLC5A3, RPL3, FLNA, TOP1, EIF5, HSPA8,
CNOT1, HUWE1, NFE2L1, DHX9, DSPP, MCL1, PDIA3, SET, MRPS6, TSPAN15, RBPJ, RNF213, BCLAF1, SLC2A1, LDHA, CTNNB1, MKLN1, PNN, ATP2A2, CD46, SPINT1, ENO2, YWHAG, KDM6A, HNRNPA2B1,
TMBIM6, NCKAP1, DIAPH1, HNRNPC, HNRNPA3, POLR2A, GLS2, POLR2B, DYRK1A, ATP5F1B, DTNA, SRSF5, ECT2, HSPA1B, UBR5, HSP90AA1, HNRNPH3, PAPOLA, PPP4R1, BNIP3L, APP, XPOT, GPRC5A, DDX5, HMGCS1

Decreased expression (100):
- GAPDH (glyceraldehyde-3-phosphate dehydrogenase)
- HSPA5 (heat shock protein family A (Hsp70) member 5)
- ACTG1 (actin gamma 1)
- ITGA2 (integrin subunit alpha 2)
- FTL (ferritin light chain)
- TMSB10 (thymosin beta 10)
- TPT1 (tumor protein, translationally-controlled 1)
- PTMA (prothymosin alpha)
- S100A6 (S100 calcium binding protein A6)
- EIF1 (eukaryotic translation initiation factor 1)
- RPL35A (ribosomal protein L35a)
- TM4SF1 (transmembrane 4 L six family member 1)
- SAMD4A (sterile alpha motif domain containing 4A)
- RPL34 (ribosomal protein L34)
- TRIO (trio Rho guanine nucleotide exchange factor)
- LAMB3 (laminin subunit beta 3)
- LMO7 (LIM domain 7)
- S100A10 (S100 calcium binding protein A10)
- MT2A (metallothionein 2A)
- ALCAM (activated leukocyte cell adhesion molecule)
- ELL2 (elongation factor for RNA polymerase II 2)
- RPLP1 (ribosomal protein lateral stalk subunit P1)
- EXT1 (exostosin glycosyltransferase 1)
- DCBLD2 (discoidin, CUB and LCCL domain containing 2)
- RPL23 (ribosomal protein L23)
- AHNAK (AHNAK nucleoprotein)
- NPEPPS (aminopeptidase puromycin sensitive)
- CD2AP (CD2 associated protein)
- BASP1 (brain abundant membrane attached signal protein 1)
- RPS8 (ribosomal protein S8)
- MBOAT2 (membrane bound glycerophospholipid O-acyltransferase 2)
- WSB1 (WD repeat and SOCS box containing 1)
- RPS24 (ribosomal protein S24)
- LPP (LIM domain containing preferred translocation partner in lipoma)
- ERO1A (endoplasmic reticulum oxidoreductase 1 alpha)
- GNAS (GNAS complex locus)
- CALM2 (calmodulin 2)
- YWHAZ (tyrosine 3-monooxygenase/tryptophan 5-monooxygenase activation protein zeta)
- EFNA5 (ephrin A5)
- CSTB (cystatin B)
- LIMCH1 (LIM and calponin homology domains 1)
- SOX4 (SRY-box transcription factor 4)
- RPS19 (ribosomal protein S19)
- COXFA4L3 (cytochrome c oxidase associated subunit FA4L3)
- RACK1 (receptor for activated C kinase 1)
- ARL6IP1 (ARL6 interacting reticulophagy regulator 1)
- ERRFI1 (ERBB receptor feedback inhibitor 1)
- ARHGAP5 (Rho GTPase activating protein 5)
- RPS23 (ribosomal protein S23)
- TMEM263 (transmembrane protein 263)
- RPL32 (ribosomal protein L32)
- CDCP1 (CUB domain containing protein 1)
- PARP14 (poly(ADP-ribose) polymerase family member 14)
- RPS29 (ribosomal protein S29)
- SMURF1 (SMAD specific E3 ubiquitin protein ligase 1)
- SDC4 (syndecan 4)
- ABL2 (ABL proto-oncogene 2, non-receptor tyrosine kinase)
- ISG15 (ISG15 ubiquitin like modifier)
- CTNND1 (catenin delta 1)
- RPL12 (ribosomal protein L12)
- NAV2 (neuron navigator 2)
- IFITM3 (interferon induced transmembrane protein 3)
- RAB1A (RAB1A, member RAS oncogene family)
- LAMC2 (laminin subunit gamma 2)
- RPS27A (ribosomal protein S27a)
- RPL30 (ribosomal protein L30)
- RRBP1 (ribosome binding protein 1)
- CD55 (CD55 molecule (Cromer blood group))
- ESYT2 (extended synaptotagmin 2)
- LOC112694756 (uncharaterized LOC112694756)
- RPLP2 (ribosomal protein lateral stalk subunit P2)
- ARF1 (ARF GTPase 1)
- RAB11FIP1 (RAB11 family interacting protein 1)
- HIF1A (hypoxia inducible factor 1 subunit alpha)
- LMNA (lamin A/C)
- RAD21 (RAD21 cohesin complex component)
- IFI27 (interferon alpha inducible protein 27)
- RPLP0 (ribosomal protein lateral stalk subunit P0)
- ANXA2 (annexin A2)
- RPL11 (ribosomal protein L11)
- GBE1 (1,4-alpha-glucan branching enzyme 1)
- RPS6 (ribosomal protein S6)
- TMSB4X (thymosin beta 4 X-linked)
- TANC2 (tetratricopeptide repeat, ankyrin repeat and coiled-coil containing 2)
- IFITM1 (interferon induced transmembrane protein 1)
- IFI6 (interferon alpha inducible protein 6)
- RPL19 (ribosomal protein L19)
- PLSCR1 (phospholipid scramblase 1)
- ENO1 (enolase 1)
- RPL27A (ribosomal protein L27a)
- KLF6 (KLF transcription factor 6)
- CD63 (CD63 molecule)
- IGFBP3 (insulin like growth factor binding protein 3)
- KRT7 (keratin 7)
- SERPINB1 (serpin family B member 1)
- RPL9 (ribosomal protein L9)
- ATP1B1 (ATPase Na+/K+ transporting subunit beta 1)
- NIPBL (NIPBL cohesin loading factor)
- RPS21 (ribosomal protein S21)
- IFI16 (interferon gamma inducible protein 16)
